# Foxo1 KO mouse GSE18308 sample 1168

Organism: Mus musculus
Source: Enrichr library Gene Perturbations from GEO
Set type: genes differentially expressed after knockdown, knockout, mutation or overexpression of the named gene
Resource: http://www.ncbi.nlm.nih.gov/geo/

Up-regulated or higher (258):
2410006H16Rik, Abhd4, Adgrg1, Aldh1l1, Aldoc, Apoe, Appl2, Arln, Astn1, Atp1a2, Atp1b2, Atp5f1e, Atp5mf, Atp5mj, Atp5mk, Atp6v0e, Atp6v1f, BC094435, Bcan, Bcas1, Bhlhe40, Bnip3, Bnip3l, Bsg, Cadm4,
Ccni, Cd81, Cdkn1c, Cerox1, Chchd2, Cops9, Cox4i1, Cox5a, Cox6a1, Cox6b1, Cox6b2, Cox6c, Cox7a2, Cox7a2l, Cox8a, Cst3, Dazap2, Dbi, Ddah1, Ddit4, Dhcr7, Dll3, Dstn, Dynlt3, Eci2,
Eid1, Elovl5, Fabp5, Fabp7, Fads1, Fam162a, Fau, Fermt2, Fgfbp3, Gabarap, Gabarapl1, Gas5, Glud1, Glul, Gm10268, Gm10269, Gm10335, Gm10709, Gm12191, Gm12481, Gm12508, Gm13889, Gm2a, Gm3150, GM3601,
Gm4076, Gm5805, Gm6402, Gm9790, Gnai2, Gng3, Gng5, Gpi1, Gpm6a, Gpr17, Gsta4, Gstm1, Gstm5, H19, H1f2, H2bc13, H2bc4, Hadh, Hes5, Higd2a, Hmgcs1, Hnrnpc, Hsbp1, Id1, Id2,
Idh1, Igfbp5, Insig1, Itgb8, Itm2b, Kcnmb4, Klhl9, Laptm4a, Ldha, Ldhb, Lmo1, LOC100044627, LOC100048552, LOC100503721, Lss, Lxn, Fez1, Map1lc3a, Marcks, Mettl9, Mfge8, Mid1ip1, Midn, Mmd2, Pfn2,
Msmo1, Mt1, Mt2, Mt3, Psap, Ncan, Ndrg2, Ndufa1, Ndufa13, Ndufa3, Ndufa6, Ndufa7, Ndufb11, Ndufb3, Ndufb5, Ndufb9, Ndufc1, Ndufs2, Ndufv3, Nnat, Npc2, Cnp, Id3, Papss1, Pdcd4,
Pea15a, Pfkl, Pgam1, Pgk1, Phpt1, Pik3ip1, Pla2g7, Plp1, Plpp3, Pmm1, Pnp, Pou3f3, Ppp1r3c, Mbp, Ptgds, Ptprz1, Pygb, Rab33a, Rabac1, Ramp1, Rgma, Rnd2, Ro60, Rpl10, Rpl10a,
Rpl12, Rpl13, Rpl13a, Rpl17, Rpl17-ps10, Rpl18a, Rpl22, Rpl23, Rpl23a, Rpl24, Rpl26, Rpl27a, Rpl28, Rpl31-ps12, Rpl32, Rpl34, Rpl35, Rpl35a, Rpl36a, Rpl37a, Rpl38, Rpl7, Rpl9, Rplp1, Rps10,
Rps14, Rps15, Rps16-ps2, Rps18-ps6, Rps19, Rps20, Rps21, Rps23, Rps24, Rps26, Rps27a, Rps27rt, Rps28, Rps29, Rps6-ps4, Rps7, Rps9, Rras, Rtl8a, S100a1, S100a13, S100a16, Scd1, Scd2, Scrg1,
Selenok, Selenop, Selenow, Sirt2, Slc1a3, Slc25a18, Slc39a1, Slc6a11, Smdt1, Snhg8, Snrnp27, Sox10, Sox2, Sox4, Syt11, Tcl1b3, Tecr, Thra, Thy1, Tmcc3, Tmem256, Tmsb10, Tprg1l, Tpt1, Trappc6b,
Tril, Tspan3, Tspan7, Ttyh3, Uqcrb, Uqcrh, Vegfa, Zfp36l1

Down-regulated or lower (342):
2810025M15Rik, Actb, Actg1, Ahcy, Alyref2, Anapc5, Anp32b, Antkmt, Anxa3, Ap1m1, Ap2m1, Arhgap11a, Arhgdia, Arl6ip1, Aspm, Atp5f1b, Atp5mc1, Atp5pb, Atp6v0c, Banf1, Basp1, Bcap31, Bex2, Birc5, Bud31,
C1qbp, Ca2, Ca3, Cacybp, Calm1, Calm2, Calr, Camk2b, Capns1, Cbfb, Ccna2, Ccnb1, Ccnd1, Ccnd2, Ccng1, Cct2, Cct3, Cct5, Cct6a, Cct7, Cdc20, Cdca8, Cdk1, Cdk2ap1, Cdk4,
Cdkn1a, Cfap20, Cfl1, Chst7, Ckap2, Ckb, Cks1b, Cks2, Clk3, Clptm1l, Cnbp, Cnn3, Crip2, Crtap, Cse1l, Cyc1, Ddah2, Ddias, Ddx1, Ddx3x, Dek, Dennd2a, Dhx15, Dnajc9, Dusp4,
Dusp6, Eef1a1, Eef1g, Egr1, Ei24, Eif2s3x, Eif3a, Eif3b, Eif3d, Eif3g, Eif4a1, Eif4g2, Eif4h, Eif5a, Eno1b, Ephx1, Erdr1x, Erh, Ero1a, Fat1, Fbl, Fen1, Fh1, Fkbp1a, Fkbp3,
Fscn1, Fstl1, Fth1, Ftl1, Ftl2-ps, Fus, G3bp1, Galnt2, Gap43, Gar1, Gars1, Gcsh, Gdi2, Get3, Glrx5, Cycs, Gm10293, Gm11847, Gm13430, GM19420, Gm19579, GM20253, Gm5526, Gm6793, Gm8225,
Gnb2, Golm1, Gpx1, Gstp1, Gtse1, H2ac23, H2ax, H2az1, H3f3b, Hip1, Hmgb1, Hmgb2, Hmgn1, Hmgn2-ps1, Hnrnpa2b1, Hnrnpa3, Hnrnpab, Hnrnpf, Hnrnpk, Hnrnpu, Hsp90aa1, Hsp90ab1, Hspa5, Hspd1, Ier3,
Igfbp2, Igfbp3, Igfbp4, Ilk, Impdh2, Ipo5, Itga6, Jpt1, Kars1, Kpna2, Laptm4b, Lgals1, LHFP, LOC100504949, Lrrc59, Lsm4, Mad2l1, Maged1, Manf, Mcm5, Mcm7, Mdh1, Mdh2, Mest, Metap2,
Metrn, Mki67, Mmp15, Morf4l1, Morf4l1-ps1, Morf4l2, Mrfap1, Mrpl12, Mrps6, Mrto4, Mybbp1a, Myo18a, Naa38, Nckap1, Ndufb8, Ndufv2, Nedd4, Nes, Nhp2, Nme1, Nme2, Myc, Nono, Npm1, Nsfl1c,
Nucleolin, Nudc, Nutf2, Oaz1, Oaz1-ps, Odc1, Olfm2, Olig1, Olig2, Pbk, Pcbp1, Pcna, Pebp1, Pfn1, Pgls, Phgdh, Pimreg, Plk1, Plk2, Pold2, Polr2b, Polr2m, Pomp, Ppa1, Ppia,
Ppib, Ppm1g, Ppp1ca, Ppp1cc, Ppp1r14b, Ppp4c, Prdx1, Prmt1, Prmt5, Prpf8, Prr18, Psma4, Psmb2, Psmb5, Psmb6, Psmb7, Psmc5, Psmd12, Psmd14, Psmd6, Ptbp1, Ptges3, Ptma, Ptn, Pmp22,
Rab31, Rack1, Ran, Ranbp1, Rbbp7, Rbm3, Rbm45, Rbmxl1, Rcc2, Rfx4, Rhoq, Rnf187, Rnps1, Rpa1, Rpl19, Rpl27, Rpl36al, Rpl4, Rpl7a, Rpl8, Rplp0, Rps2, Rps27l, Rpsa, Rrm1,
Rrm2, Ruvbl2, Selenoh, Septin9, Serbp1, Serpine2, Set, Shisa4, Slc25a3, Slc25a5, Slc5a3, Smc4, Snrpb, Snrpd2, Snx17, Spry1, Sptan1, Sqle, Srm, Srsf1, Srsf9, Ssrp1, Stip1, Stmn1, Sumo2,
Tcp1, Tead2, Tfdp1, Timm13, Timm17a, Timm23, Tipin, Tk1, Tle5, Tma7, Tmem259, Tmsb4x, Tnc, Tomm20, Tomm40, Tpm3, Tpm4, Trim28, Trp53i11, Tuba1a, Tuba1b, Tubb2a, Tubb2a-ps2, Tubb5, Txn1,
Txnrd1, Ubb-ps, Ubc, Ube2c, Ube2s, Ube2v1, Uba52, Uhrf1, Usp1, Vcp, Vdac2, Vdac3, Vim, Xist, Ybx1, Ybx3, Ywhah

Study: GSE18308
